# CPC013 PC3 24H-BRD-U68942961-10.0

Organism: Homo sapiens
Source: Enrichr library LINCS L1000 Chem Pert
Set type: genes differentially expressed after treatment with a drug or compound
Resource: https://clue.io/

Up-regulated or higher (34):
- AMDHD2 (amidohydrolase domain containing 2)
- ARID5B (AT-rich interaction domain 5B)
- ASIC2 (acid sensing ion channel subunit 2)
- BCL6 (BCL6 transcription repressor)
- C11orf71 (chromosome 11 open reading frame 71)
- CASP6 (caspase 6)
- CAV1 (caveolin 1)
- CAV2 (caveolin 2)
- CCDC59 (coiled-coil domain containing 59)
- CCL5 (C-C motif chemokine ligand 5)
- CD47 (CD47 molecule)
- CHRNG (cholinergic receptor nicotinic gamma subunit)
- COMMD4 (COMM domain containing 4)
- CPS1 (carbamoyl-phosphate synthase 1)
- CRBN (cereblon)
- DENR (density regulated re-initiation and release factor)
- EHMT1 (euchromatic histone lysine methyltransferase 1)
- F11R (F11 receptor)
- GBX2 (gastrulation brain homeobox 2)
- GYS1 (glycogen synthase 1)
- IDH2 (isocitrate dehydrogenase (NADP(+)) 2)
- MISP (mitotic spindle positioning)
- PPIL2 (peptidylprolyl isomerase like 2)
- PPP2R3C (protein phosphatase 2 regulatory subunit B''gamma)
- PRCP (prolylcarboxypeptidase)
- RAP1GAP (RAP1 GTPase activating protein)
- SORBS3 (sorbin and SH3 domain containing 3)
- ZNF783 (zinc finger protein 783)
- ZNF787 (zinc finger protein 787)
- ZNF79 (zinc finger protein 79)
- ZNHIT2 (zinc finger HIT-type containing 2)
- ZNHIT3 (zinc finger HIT-type containing 3)
- ZNHIT6 (zinc finger HIT-type containing 6)
- ZSCAN12 (zinc finger and SCAN domain containing 12)

Down-regulated or lower (39):
- ACTB (actin beta)
- AMD1 (adenosylmethionine decarboxylase 1)
- ANKRD27 (ankyrin repeat domain 27)
- APPBP2 (amyloid beta precursor protein binding protein 2)
- ASB1 (ankyrin repeat and SOCS box containing 1)
- ASB4 (ankyrin repeat and SOCS box containing 4)
- ATP6V1D (ATPase H+ transporting V1 subunit D)
- ATP8B4 (ATPase phospholipid transporting 8B4 (putative))
- AURKA (aurora kinase A)
- BCAR3 (BCAR3 adaptor protein, NSP family member)
- BCKDHB (branched chain keto acid dehydrogenase E1 subunit beta)
- BCL6 (BCL6 transcription repressor)
- BMP7 (bone morphogenetic protein 7)
- BTN3A1 (butyrophilin subfamily 3 member A1)
- CCNK (cyclin K)
- CDC16 (cell division cycle 16)
- CDKL3 (cyclin dependent kinase like 3)
- CLPP (caseinolytic mitochondrial matrix peptidase proteolytic subunit)
- COASY (Coenzyme A synthase)
- DLX4 (distal-less homeobox 4)
- DPF2 (double PHD fingers 2)
- EED (embryonic ectoderm development)
- ENOPH1 (enolase-phosphatase 1)
- EPS8 (EGFR pathway substrate 8, signaling adaptor)
- IGFALS (insulin like growth factor binding protein acid labile subunit)
- MAGOHB (mago homolog B, exon junction complex subunit)
- NPBWR2 (neuropeptides B and W receptor 2)
- NPEPL1 (aminopeptidase like 1)
- PMP22 (peripheral myelin protein 22)
- PPFIBP2 (PPFIB scaffold protein 2)
- PPIA (peptidylprolyl isomerase A)
- PPP1R14B (protein phosphatase 1 regulatory inhibitor subunit 14B)
- REEP4 (receptor accessory protein 4)
- RREB1 (ras responsive element binding protein 1)
- TIMM17B (translocase of inner mitochondrial membrane 17B)
- TMEM109 (transmembrane protein 109)
- TOR1A (torsin family 1 member A)
- TSPAN4 (tetraspanin 4)
- ZNF862 (zinc finger protein 862)
